Organism: Homo sapiens
Source: Harmonizome dataset Carcinogenome Chemical Perturbation Carcinogenicity Signatures
Set type: small molecule perturbation
Association: gene-small molecule perturbation associations by differential expression of gene following small molecule perturbation
Measurement: gene expression by L1000 assay

Increased expression (123):
- MAP7 (microtubule associated protein 7)
- HERC6 (HECT and RLD domain containing E3 ubiquitin protein ligase family member 6)
- DDIT4 (DNA damage inducible transcript 4)
- GSTZ1 (glutathione S-transferase zeta 1)
- STK10 (serine/threonine kinase 10)
- ABCC5 (ATP binding cassette subfamily C member 5)
- LPAR2 (lysophosphatidic acid receptor 2)
- CBR3 (carbonyl reductase 3)
- PNKP (polynucleotide kinase 3'-phosphatase)
- CHMP6 (charged multivesicular body protein 6)
- PCK2 (phosphoenolpyruvate carboxykinase 2, mitochondrial)
- PIK3R4 (phosphoinositide-3-kinase regulatory subunit 4)
- MEST (mesoderm specific transcript)
- AMDHD2 (amidohydrolase domain containing 2)
- PMM2 (phosphomannomutase 2)
- ADAM10 (ADAM metallopeptidase domain 10)
- CXCL2 (C-X-C motif chemokine ligand 2)
- CLPX (caseinolytic mitochondrial matrix peptidase chaperone subunit X)
- NOSIP (nitric oxide synthase interacting protein)
- SHB (SH2 domain containing adaptor protein B)
- BIN2 (bridging integrator 2)
- TRIB3 (tribbles pseudokinase 3)
- CRKL (CRK like proto-oncogene, adaptor protein)
- KLHL9 (kelch like family member 9)
- RGPD1 (RANBP2 like and GRIP domain containing 1)
- NUDT9 (nudix hydrolase 9)
- MYO1F (myosin IF)
- AARS1 (alanyl-tRNA synthetase 1)
- UCN (urocortin)
- POM121 (POM121 transmembrane nucleoporin)
- SAMD9 (sterile alpha motif domain containing 9)
- RFNG (RFNG O-fucosylpeptide 3-beta-N-acetylglucosaminyltransferase)
- PI4KA (phosphatidylinositol 4-kinase alpha)
- USP7 (ubiquitin specific peptidase 7)
- BTK (Bruton tyrosine kinase)
- HIC2 (HIC ZBTB transcriptional repressor 2)
- DEF6 (DEF6 guanine nucleotide exchange factor)
- MYBPC2 (myosin binding protein C2)
- JADE2 (jade family PHD finger 2)
- RPS6KA5 (ribosomal protein S6 kinase A5)
- IL11RA (interleukin 11 receptor subunit alpha)
- SCNN1D (sodium channel epithelial 1 subunit delta)
- NMD3 (NMD3 ribosome export adaptor)
- CDK19 (cyclin dependent kinase 19)
- PRKCZ (protein kinase C zeta)
- SLC27A3 (solute carrier family 27 member 3)
- RIGI (RNA sensor RIG-I)
- TBP (TATA-box binding protein)
- PAF1 (PAF1 component of Paf1/RNA polymerase II complex)
- SLAMF7 (SLAM family member 7)
- LDLRAP1 (low density lipoprotein receptor adaptor protein 1)
- ST3GAL5 (ST3 beta-galactoside alpha-2,3-sialyltransferase 5)
- LSR (lipolysis stimulated lipoprotein receptor)
- CACNA2D2 (calcium voltage-gated channel auxiliary subunit alpha2delta 2)
- VPS37C (VPS37C subunit of ESCRT-I)
- PARP11 (poly(ADP-ribose) polymerase family member 11)
- APOBR (apolipoprotein B receptor)
- DBF4B (DBF4B-CDC7 kinase regulatory subunit)
- EZR (ezrin)
- CLEC2D (C-type lectin domain family 2 member D)
- MTHFD2 (methylenetetrahydrofolate dehydrogenase (NADP+ dependent) 2, methenyltetrahydrofolate cyclohydrolase)
- DRAP1 (DR1 associated protein 1)
- L1TD1 (LINE1 type transposase domain containing 1)
- RRS1 (regulator of ribosome synthesis 1)
- TESK1 (testis associated actin remodelling kinase 1)
- CCDC22 (CCC complex scaffolding subunit CCDC22)
- KANK1 (KN motif and ankyrin repeat domains 1)
- PILRB (paired immunoglobin like type 2 receptor beta)
- KRT20 (keratin 20)
- DGCR2 (DiGeorge syndrome critical region gene 2)
- P2RX1 (purinergic receptor P2X 1)
- HNF4G (hepatocyte nuclear factor 4 gamma)
- UBQLN2 (ubiquilin 2)
- CLCA2 (chloride channel accessory 2)
- IRGC (immunity related GTPase cinema)
- DYNLT1 (dynein light chain Tctex-type 1)
- IKZF1 (IKAROS family zinc finger 1)
- TIAM1 (TIAM Rac1 associated GEF 1)
- NEUROG3 (neurogenin 3)
- ORC3 (origin recognition complex subunit 3)
- ADAP2 (ArfGAP with dual PH domains 2)
- ATP13A1 (ATPase 13A1)
- PTGS1 (prostaglandin-endoperoxide synthase 1)
- EPCAM (epithelial cell adhesion molecule)
- BCL2L13 (BCL2 like 13)
- DDX60 (DExD/H-box helicase 60)
- CASP2 (caspase 2)
- NAGK (N-acetylglucosamine kinase)
- CASP1 (caspase 1)
- ZIC3 (Zic family zinc finger 3)
- DGCR6L (DiGeorge syndrome critical region gene 6 like)
- KLRG1 (killer cell lectin like receptor G1)
- TXNIP (thioredoxin interacting protein)
- ARHGAP4 (Rho GTPase activating protein 4)
- EVL (Enah/Vasp-like)
- EHF (ETS homologous factor)
- MED15 (mediator complex subunit 15)
- ETS1 (ETS proto-oncogene 1, transcription factor)
- WDR46 (WD repeat domain 46)
- PXDNL (peroxidasin like)
- GALT (galactose-1-phosphate uridylyltransferase)
- RAP1GAP2 (RAP1 GTPase activating protein 2)
- DNMT3A (DNA methyltransferase 3 alpha)
- HOXA10 (homeobox A10)
- VASH1 (vasohibin 1)
- SLC6A3 (solute carrier family 6 member 3)
- GABPA (GA binding protein transcription factor subunit alpha)
- WDR25 (WD repeat domain 25)
- POU5F1 (POU class 5 homeobox 1)
- CDK8 (cyclin dependent kinase 8)
- ARID3A (AT-rich interaction domain 3A)
- UFSP2 (UFM1 specific peptidase 2)
- ARHGEF16 (Rho guanine nucleotide exchange factor 16)
- KHDC1L (KH domain containing 1 like)
- RIN3 (Ras and Rab interactor 3)
- FGD6 (FYVE, RhoGEF and PH domain containing 6)
- ATXN7L1 (ataxin 7 like 1)
- GAL3ST1 (galactose-3-O-sulfotransferase 1)
- CCDC82 (coiled-coil domain containing 82)
- GAL3ST4 (galactose-3-O-sulfotransferase 4)
- BSG (basigin (Ok blood group))
- BANP (BTG3 associated nuclear protein)
- CDK11A (cyclin dependent kinase 11A)

Decreased expression (70):
FASTKD5 IARS2 GNAS YTHDF1 NT5DC2 CAB39 SCAND1 RPS4Y1 TM9SF3 CCNH PCNA COG7 DHRS7 THAP11 LSM6 HEATR1 SUPV3L1 TOR1A TOMM34 SLC35F2 TLCD3A BPHL WDR7 ETFB SNX11
FN1 RALY GRWD1 HERPUD1 PRRG1 ACAA1 CRTAP FOS OXA1L AAR2 ZW10 ANXA7 POLDIP2 TMA7 RXYLT1 NUP85 RPGR ARMCX5-GPRASP2 PTMA FDFT1 ILKAP NKAPD1 CCNB1 TUBB6 IDH1
CHD9NB DDX10 GLOD4 NUAK1 NFS1 ATRN REEP5 NUP93 DCPS NCOA6 RNASE7 NME4 FBXL2 UCK2 SS18L2 ATG9A CNTNAP1 SLC25A32 TUBA1C ZDHHC24

Set: CRCGN014_HEPG2_3H:M01
tris(1,3-dichloro-2-propyl) phosphate 39.8 um perturbation at 3 h in HEPG2 (Carcinogenome)
